# BRD-A50675702_-666_HEPG2_6.0_h_10.0_um

Organism: Homo sapiens
Source: Harmonizome dataset LINCS L1000 CMAP Signatures of Differentially Expressed Genes for Small Molecules
Set type: small molecule perturbation
Association: gene-small molecule associations by differential expression of gene following small molecule perturbation
Measurement: gene expression by L1000 assay

Increased expression (85):
CD55, F2RL1, RRP12, TIAM1, WASF3, AREG, AKAP12, VNN1, ADAM10, RBM47, CRABP2, EREG, AFP, JMJD1C, CAMK2N1, DUOX2, CEACAM6, KCNJ15, PDLIM5, CXCL14, LCN2, PLAT, APOLD1, SLC19A2, 1060P11.3,
HERPUD1, SOX4, ARHGEF2, LEF1, SAT1, VCAN, TGFBI, ANXA3, PHLDA1, GLDC, TGFBR2, PLBD1, TCN1, MICAL2, SCG5, MT1F, CFI, NETO2, LAMP5, CXCL8, SPINK1, S100A12, SMARCA1, PSD3, SLC75A1,
SERPINE1, ABCC5, GARRE1, IER3, FOLR1, TEX10, SLC16A3, LOX, TM4SF1, ELK3, IL6ST, SLC25A13, BMP2, EZR, CCL20, MAGEA6, SERPINB3, DDX21, IGF2BP3, CA12, MAGEA3, ALDH1A3, CXADR, HBB, S100P,
EPHA2, GABPB1, TCL1A, ARPP19, SMAD3, KAZN, GRB10, HOXB6, GPRC5A, CEACAM5

Decreased expression (48):
RRM2, GREB1, NR2F2, CNTNAP2, CD99, GATA3, SOX11, SLC5A6, SERPINA3, RARRES2, FABP7, C1R, SERPINF1, COL3A1, TPSAB1, CDKN2A, TFRC, LOC100272216, ITGB1BP1, CIAPIN1, SCGB2A1, EFEMP1, CHI3L2, EFHD1, MLPH,
CHRDL1, ALOX5, SPDEF, OLFM1, CD8A, ASS1, DLK1, CEBPA, EZH2, PAPSS2, COL9A1, PTGDS, GATM, CAV1, DPYD, GJA1, CFD, RAB13, LTF, CLU, GBP2, ITM2A, C1S
